# MRPS28

Organism: Homo sapiens
Source: CM4AI KOLF21J CRISPRi Gene Perturbation Atlas, Harmonizome

Up-regulated genes (243):
SCML4, TTLL12, CCDC27, CFB, ANKRD33, CXorf58, GSTT2B, FAM186A, OR52I2, BTC, TRIL, SHC4, SPPL2B, ASB10, ADGRB3, PIGZ, OR6B1, IL18R1, CBX8, MAGIX, RSPH10B2, CHIT1, SHCBP1L, EFCC1, CYP27B1,
DBNL, MOB2, PRKAG2, MYCL, BMP8B, UTS2B, ZSWIM2, SLAIN1, CCR4, CAPS, MFSD11, ISL2, SLC66A3, TEX29, FAM246C, C1orf146, ITLN2, MIP, PIK3C2G, LAMP3, MPIG6B, H3C13, MAP3K7CL, KRTAP10-2, GMEB2,
KCNK15, ICAM4, CSAG2, SLC5A8, CD177, MDN1, CCDC91, MYSM1, CYS1, EMP1, ZNF541, TMEM64, MSX2, PCDHA7, SPINK13, TSPYL1, MS4A12, FABP12, WWC3, PTPN20, ELMOD2, RAG1, CPSF4L, PRSS27, CHMP7,
UCN, TBX1, KPNA3, CMPK2, RRH, DLX6, ASAH2, ZC3H11C, PTPRT, CPLX4, IMPG1, BPIFA2, MDFIC2, LRRK2, SPMIP10, CCT6A, GRAP2, GBA1, FAM161B, TEX48, COL17A1, ISM1, MRPL39, C17orf114, S100P,
BGN, ADCY4, EOLA1, FGF8, TBX19, MYOM3, NDUFA5, LPA, STX19, EVPL, SPI1, TAS1R1, SIDT1, GJB3, PRR22, FAM25A, DEFB134, DORIP1, AGO4, ASB15, LAIR1, HMGCLL1, FOXI2, PSMB3, MS4A13,
ANXA3, GLRA3, KLHDC1, LEKR1, GDF7, CIROP, DRD2, PRDM6, CPLX1, TRPV2, HTR4, SOX14, RCVRN, TMEM244, OVOL1, ANTXR2, LHX6, GIPR, NPY2R, SLC2A2, FAM90A11, TRPV3, NEUROD1, TMPRSS4, PATE2,
OR5A1, CHRD, IL31RA, CCDC59, SRD5A2, BCO2, IDI2, SCN2B, ARHGEF6, NBAS, GHR, WFDC11, PIRT, POTEF, CALU, GDPD4, RGS8, RBP4, LPAR6, HHIPL2, ATOH7, TMPRSS7, BEAN1, FAM9C, SMIM22,
ATP13A5, GARIN6, KCNJ10, SLC16A6, MYCBP2, PFKFB1, TNS2, TPPP, GJD4, VHL, FCRLB, FITM1, GADL1, MXI1, KLK7, SYNPO2L, ADAMTS9, ZAR1, CNIH4, KCNA5, C6orf136, C1GALT1C1, SCN10A, ERVV-2, APBB3,
PLA2G2C, TM4SF20, F13A1, OR2T8, PAX1, SGK2, SORCS2, CSNK2A3, NIBAN3, SOX1, PARP15, MINDY4B, ABCC11, GP1BA, CTSS, OR52E5, SNRNP25, TNIP3, MYL10, ZSCAN5C, WFDC1, LYPD3, KANK1, CHAD, MGAT4D,
CYC1, GPR61, AKR7L, DMTN, LRRC3, NLRP6, AKIRIN2, PLEKHG7, RAB25, TMEM100, HIF1A, PRPF31, MAP1LC3C, IGIP, HTR3E, SLC38A8, IL12RB1, AXDND1
